Screen: Cell-essential genes in OVMANA
Species: Homo sapiens
Database: BioGRID ORCS
Description: To identify gene hits at an FDR < 0.05, ORCS estimated FDRs for the CERES Avana dataset using customized gold-standard positive and negative sets of genes. The custom positive set included genes essential in at least 90% of cell lines in both the CERES Avana dataset (PMID:29083409) and the 10 lines included in Bertomeu et al. (PMID:29038160). The custom negative set included genes essential in zero cell lines from one of the two datasets and in <=10% of the other dataset.
Cells: OVMANA (Ovary Adenocarcinoma Cell Line)
Setup: Timecourse, 21 Days
Phenotype: cell proliferation
Library: Avana (CRISPRn, knockout, Cas9)
Format: Pool, negative selection
Genes scored: 17670
Analysis: CERES
Hit criterion: Score.2 (FDR) < 0.05
Study: Meyers RM (2017), PMID 29083409

Hits (1546):
RAN, COPB1, EEF2, RPL12, DPAGT1, RPL37, SFPQ, PSMD7, HNRNPK, PSMB6, SS18L2, PSMD14, BUB3, TXNL4A, PRPF8, SARS1, RPL23, TBC1D3C, SNRNP200, PSMA6, SF3A1, LSM2, ETF1, ANKLE2, PSMB3,
YRDC, DONSON, PSMB4, VPS25, EIF2S1, CLTC, SUPT6H, RPL9, COPA, CDC123, MED30, ATP6V1A, VCP, ATP6V0C, RPL4, XAB2, CDC45, ALG2, FAU, SON, POLR2J, RPL10A, KIF11, RPS11, CHMP6,
RNPC3, RPS6, SUPT5H, POLR2L, SPC24, RPAIN, CNOT3, CHMP2A, RNGTT, RPS20, COPG1, PSMA1, BUD31, RACK1, RBM39, ATP6V0B, RPL32, PSMA3, SNRPF, SRSF2, SNRPD1, SF3A2, SNRPA1, PRELID1, DBR1,
ZMAT2, KANSL3, EIF5, POLR2A, KPNB1, SMU1, DHDDS, SAP30BP, AARS1, MYC, SNRPD2, DNAJC17, NACA, GSPT1, PCNA, SNRPB, CDCA8, RRM2, TBC1D3H, SART1, DHX8, RBM25, DDB1, RRM1, PMPCB,
RPL11, PLK1, FARSB, PFDN2, SMG1, ESPL1, ATP6V1F, HAUS1, PAFAH1B1, WDR43, KARS1, EIF3A, RPL27, WDR82, SMG6, RPS3, CCT3, U2AF2, SNRPE, NUS1, RPLP0, LUC7L3, BCL2L1, SF3B3, TRAPPC8,
PHF5A, POLR2I, GINS2, PSMA7, SF3B1, MED11, SRSF3, PTPN23, INTS9, RPS9, RPL7, IK, PRPF3, RPS13, PRPF31, UBL5, YPEL5, RPS15A, BRF2, INTS3, CDC5L, MMS22L, PCF11, VHL, SF3B5,
CRNKL1, TRRAP, EIF2B3, RPL14, POLR2E, SYS1, ATP6V1G1, COPB2, SBNO1, RBM8A, NAPA, CDK1, SDE2, PSMA2, SMN2, UFD1, MED1, ATP1A1, POLR3A, RPL35, RPL19, HSPA9, YARS1, PRPF19, SBDS,
RPL6, PRPF38B, CHAF1B, CDC20, CTCF, NUP93, NEDD1, PFDN6, PUF60, POLE2, MTBP, SNW1, DDX41, RPL7A, PSMA5, HYOU1, TARS1, SF1, RPS8, EIF3G, NIP7, NXF1, CSNK2B, GEMIN5, CUL1,
SF3A3, VPS41, PSMD6, GRPEL1, PDRG1, DHX37, PSMD4, FBXO5, EIF4A3, RPS28, DAD1, VPS28, MDN1, UBE2M, NUDT21, PSMC2, LTO1, CDK7, YARS2, CENPW, PRPF6, RPA2, RPS19, CDT1, ALG11,
DUT, PSMB5, EIF3E, XPO1, RPS29, VIRMA, PPP1R10, DYNC1H1, ST20-MTHFS, WBP11, NRDE2, SF3B4, CDC27, EIF3CL, RPL31, CDK2, ZNF217, SNAPC2, SRSF7, PAX8, CDC7, CHERP, TOP2A, USP5, PRPF38A,
DERL2, POLR2B, VPS33A, MTOR, RPL17, SNAP23, H3C15, RPS14, NDC80, UTP15, YJU2, PDCD2, DTL, RPS3A, HSPA5, RPL8, POLR1C, ARIH1, VPS13D, HMGCS1, RUVBL1, RPS17, PPWD1, SLC39A7, GBF1,
CAPZB, TRAPPC1, HNRNPC, DDX49, CHMP5, RSL24D1, ELOB, LRR1, GTF2B, RPLP2, GTF3A, SRBD1, EIF1AD, DYNC1I2, PSMD3, NCBP2, ELAC2, RPS16, TRMT112, VPS18, RPL3, RPAP1, ANAPC11, TAF6, PSMD1,
SPOUT1, UTP4, GPN1, ATP6V1B2, FOXD4, TCP1, PSMC6, UXS1, SSU72, WEE1, DDX56, TPR, TUT1, PPP1R2, RPA1, OSGEP, CDC42, ZNHIT2, VARS1, GINS1, CACTIN, YKT6, INTS11, NCAPG, BUB1B,
CARS1, CFLAR, ZNF830, RPL18, HNRNPU, POLR2C, UBTF, CCNA2, XRN2, WDR5, TICRR, POLR3K, SF3B2, CHD4, PCBP1, SART3, MAT2A, EXOSC6, CRKL, MTREX, RACGAP1, FIP1L1, POLR2D, PARD6B, PMPCA,
CYC1, HSPE1, CCT4, NSF, EXOSC8, SMG5, TSR1, CHEK1, LSM7, MAK16, CFAP298, ARCN1, TRAPPC3, MCM7, NARS1, POP5, TIMELESS, RCC1, MED8, RPL27A, PPP1R8, SEC61A1, CKAP5, TANGO6, USP8,
RBM22, DYNLRB1, TMED7, POLD3, SNAPC3, SNAPC1, RGPD6, RPS15, CDK11A, TNPO3, XPR1, PSMD11, GPN3, PPP1R12A, INCENP, MASTL, KANSL2, BYSL, EXOSC4, RUVBL2, H2BC11, CPSF4, COG3, RPS2, UBC,
SMC2, SNU13, PRKRA, TSG101, ECD, DDX24, PSMC3, NELFB, COPS6, RPP21, NUP85, POLE, RPS24, DNM2, SNRNP70, RIC1, PAM16, HAUS5, CWC22, POLR3H, LSM8, RPL13, UBAP1, THOC1, ABCF1,
CIAO3, ICE1, AURKB, RPL18A, PRIM1, GRB2, CTDP1, TBCC, RPN2, PCBP2, NUP133, RPL24, QARS1, TTC1, CDC23, PHB1, MIS18A, DTYMK, LSM3, PMF1, RBBP6, PSMC5, NUP88, UBR4, AIRIM,
PSMD2, UBR5, SSRP1, WDR7, ZPR1, XRCC6, NUDC, USP36, SNRNP25, RPL15, ZNF492, CNIH4, CDK9, PSMA4, MED26, PSMD13, PPP1R15B, SEC13, RAE1, PLA2G10, KRI1, PWP2, SNRPC, NUP205, RPS12,
POLR3B, TMEM258, NCBP1, AQR, PAK1IP1, ACTR2, URI1, EFTUD2, BRIX1, EIF3B, CDC6, NOP58, TUBGCP2, POP7, RPN1, SEC16A, IARS1, SRSF11, HNRNPH1, ARF4, NVL, GTF2A2, EIF2B4, U2AF1, RNPS1,
SMNDC1, NEDD8, ALG14, SNIP1, TONSL, UBE2N, URB1, VPS37A, TRPM7, RPL23A, PHB2, GUK1, FBL, TOP1, RABGGTA, HINFP, SRP14, AURKA, MARS1, PSMD12, CEP131, RPS27A, NELFA, CHAF1A, NOTCH2NLA,
SOD1, WDR75, TUBB, NUP62, EWSR1, MFAP1, ECT2, MCM5, JAZF1, COPZ1, PPP6C, SKP2, PRC1, POLR1A, RAB6A, CPSF1, XRN1, PI4KA, RPSA, COPS5, ISY1, TERF2, ELP5, SLC7A6OS, DDX42,
CRCP, ANKRD20A2P, POLR2G, NMT1, SNRNP27, KIN, CLP1, NUTF2, EEF2KMT, PELP1, COPE, NUF2, TRAPPC4, PRPF4, EIF2S2, SMARCE1, NCAPG2, NCAPD3, TOMM22, ANAPC2, ATP2A2, VPS51, MRPS21, SYF2, NOP2,
OR4F4, WNK1, GTF2A1, THAP1, DNM1L, RPS18, SENP6, TARDBP, RIOK1, HGS, KIDINS220, IPO13, IMP3, NIFK, ELL, RBM42, MVK, EBNA1BP2, DHX33, NOC4L, NAPG, RPS23, SETDB1, CYCS, GARS1,
SNAPC5, SMARCA4, POLR1E, ERH, RPL26, RFC3, NOL10, POLR2K, ZNG1B, 729574, BRF1, TOMM40, ZNF574, SAP18, CDC37, CLNS1A, HIRA, UQCRFS1, MRPL4, MRPL10, MDM2, MRPL21, CDC16, CEP43, ILF2,
EGLN1, ILF3, USPL1, HYPK, PDCD11, ZBTB11, ACIN1, SMARCB1, H2BC13, CCT2, PSMG3, THOC7, CCDC86, PAF1, EIF5A, INTS1, PSMB2, KLF5, SYMPK, NPLOC4, ARF1, CFL1, HMGCR, UPF1, MCM2,
RAD21, CNOT2, TFRC, RRN3, SLC39A10, PSMC1, GLE1, EP400, DDX18, WARS1, TBCA, RMP64, RBM17, ARMC7, BANP, RPS5, KAT8, EIF3D, IPPK, INTS4, EIF3M, RBBP8, GPX4, ZC3H18, TOPBP1,
LONP1, INTS5, U2SURP, METTL3, UTP3, SAE1, UTP20, RFC2, SRCAP, PSMG4, NUDT4, NFYC, POLR2H, FAM86B1, CSTF3, POLR1F, SEM1, WDR18, ABCE1, WDR74, YTHDC1, RGP1, ZMAT5, RPS25, GTF3C1,
TTI2, CTU2, RRS1, KIF23, EPOP, RFT1, EIF2B5, MAD2L2, PABPN1, UPF2, PELO, SNRPG, AQP7, SLC2A1, METTL16, TAF5, TPX2, RBM14, RPL37A, CENPK, DHX15, HDAC3, DDX55, SNRNP35, HEATR1,
STX5, PPP2R1A, NUP43, ADNP, MICOS10, ORC6, RPP40, EFR3A, CCDC174, TXN, WDR1, EIF2B1, IFITM3, GINS4, COG4, EPRS1, THOC3, NOP14, NFYB, NRF1, LAMTOR2, PIK3C3, GRWD1, CHCHD1, TSPYL5,
TACC3, AAMP, GMPS, PRAMEF6, DDX23, NOP56, CCNE1, RUMY2, SCFD1, UBA2, AFG2B, FCF1, TINF2, EIF3F, PXN, FMC1-LUC7L2, ATP5F1D, ATP6V1H, TIMM10, WDR26, TBCB, PDAP1, TUBGCP3, SPATA31A6, AKIRIN2,
NFS1, PRRC2A, STAMBP, AHCTF1, CENPN, COX7C, ISCU, IPO7, LSG1, KCMF1, GINS3, EIF2B2, RPAP2, ANAPC15, ADSL, FAF2, NUP160, TRAPPC11, ACO2, SETD1A, SMC4, ADAR, GPN2, CTNNBL1, EFL1,
CPSF6, MRPS34, TAF1C, UBE2L3, EGLN2, NOB1, DDX27, BARD1, MRPL12, RBM33, AFG2A, ELP1, WDR25, TPT1, SNRPD3, NUP98, HAMP, MZF1, NPAT, BCAR1, LAMTOR4, HAUS6, CCNB1, ACTL6A, TFIP11,
UNC50, XPO5, SOCS3, PSMG1, NOL9, DDX54, SPCS3, WDHD1, RANBP2, ELP6, HNF1B, YY1, SNF8, NAT10, KRABD5, EEF1B2, CAP1, SLU7, PPARGC1B, SUGP1, RPS27, TRAIP, ANLN, CUL2, IMP4,
DDX47, CIAPIN1, DDX19A, NAA15, TAF7, ZNF763, BUD23, CDC40, PPP4R2, PEX26, ZFP69B, CSE1L, RPL34, TRAPPC5, MRPL49, NMD3, PPP1R11, DICER1, CDH1, CENATAC, DLG5, NUP54, SDHD, HAUS4, OTOP1,
RRP12, RNMT, POLR3E, CCT5, DDX10, MARS2, ISCA2, KANSL1, TELO2, IPO9, ROMO1, UQCRH, ARL2, SPC25, RIOK2, IARS2, PABPC1, AP2S1, MRPL53, MYBL2, SRP72, DHX16, TGS1, OR4F21, POLR3F,
ATP6V1E1, NCAPD2, TUBGCP5, TEX10, CPSF3, RBAK-RBAKDN, PPP2CA, BRD4, POLA2, MCM3AP, POLR2F, RPL5, MCM4, FERMT2, SIN3A, AFG3L2, LIN54, MRPL33, ATP5ME, NDUFS5, NOL6, ATP5MF, EIF6, USP10, PTCD3,
ARGFX, GPS1, RAB10, WDR73, MRPL38, EXOC4, E2F6, EIF4E, PPP4C, AP1G2, TAF10, TOP3A, SGF29, SUPT16H, MED6, PPIL4, PRMT5, NDUFAF8, WDR12, SRRM1, KCTD10, RPL7L1, BIRC5, MIS18BP1, SRP19,
OSTC, MRPL57, CMTR1, HARS1, CHCHD4, VMP1, FAM25G, ESF1, RICTOR, NOL8, MPHOSPH10, COG7, EIF3I, RPLP1, TUBB8, RPL41, PEX1, SACM1L, DCTN5, EXOSC3, KRTAP4-2, NAGLU, ZZZ3, SRFBP1, BOP1,
TRIT1, ZBTB35, H3C13, PHF12, PLRG1, CFD, RPL38, GTF2F2, COPS8, SMC3, NDUFS8, EIF1, PAXBP1, HNRNPM, PEX6, RPTOR, ZNG1C, CCNL1, RPL36, ZC3H8, TCOF1, PSMB1, CSTF1, RBM28, MED15,
TTI1, PDCD6, TICAM2, SEH1L, ANAPC4, SRRT, CYP2A13, DR1, WDR55, NUP214, TUBG1, MEPCE, INTS7, TSEN2, GNL2, OIP5, CCNH, ARFRP1, AK6, CDC25B, C19orf53, RPA3, UQCRQ, ALDOA, HAUS3,
VMA22, GOLGA6A, BRK1, NPIPA1, PCID2, MIOS, COPS4, LYRM4, MED19, ARPC4, GTF2E1, BMS1, DOHH, POLD1, POLR3D, ESS2, BANF1, EXOC3, DPH3, NOP9, MLST8, EEF1A1, GGPS1, LINC03124, POTEG,
FNTB, WDTC1, UBQLN4, HS6ST1, NDUFB4, MRPL27, EEF1G, ZNF559, NOP10, EXOSC10, DPM2, MRPL16, XYLT2, ABHD11, SMG7, RBMXL1, SRSF1, PDCD6IP, SRP54, DROSHA, NBPF3, RTF1, FOSL2, BCAS2, EXOSC2,
POLR1B, HNRNPR, DHX38, EXOC1, EIF4G1, PSME1, UTP11, UBE2I, AGAP6, MFN2, MED22, MED9, ZNF676, AARS2, ZNF407, DHPS, PHAX, DBF4, CEP192, PYM1, RAD51D, RBBP5, GOLGA8K, MECOM, PPAN,
RAB11A, RPL36AL, GOLGA6L1, CPSF2, FRG2, MOCS3, RAD51, NRBP1, PKMYT1, ARL4D, RPL17-C18orf32, CHMP7, IDH3A, CADM4, NFKB2, CFDP1, FAM32A, EMC3, NUP107, VPS52, SDHB, SNRNP48, WDR24, NUP155, ERBB2,
MRPS11, HOXC10, CIAO1, NDUFB6, SPCS2, CIAO2B, BAP1, RCOR1, MED4, CRIPTO, KRR1, WDR77, WDR46, DCTN6, PPIL2, SURF6, EXOSC5, STAT5A, MST1, DDOST, ASF1B, OST4, SLC35B1, TARS2, PC,
KRT10, NPEPPS, COG1, MRGBP, BORA, TMX2, TAF12, UQCC1, NCKAP1, PGS1, PSMB7, NAE1, MCL1, NOC3L, THOC5, SLC7A5, MRPL14, NUP153, CCAR1, ARHGAP29, MRTO4, DARS1, KLHL11, EARS2, NDUFA11,
LARS1, NSMCE3, MTRNR2L8, GGTLC2, PDCD7, TMED2, CTNNA1, TIMM13, SLC25A10, GAPDH, VMA12, KRTAP5-7, RBM19, ALG1, DYNLL1, GMNN, OLFML3, NDUFB10, SCAP, GALP, H2BC14, SEPHS2, ELP3, PRKAR2A, PES1,
WDR3, KIF18A, RCC1L, STK11, NDUFAF3, STARD7, BUD13, SCAF1, POU5F1B, DSN1, TADA3, GTPBP4, ALG1L1P, KTI12, PABIR1, OR11H1, DHODH, TLN1, INTS6, NDUFA8, FGF10, CMPK1, TBL3, YBX1, DNAJC9,
IQCC, YEATS2, CAMLG, SP2, E2F3, ARID1B, UQCRC2, FITM1, ACD, CXXC1, CRAMP1, EID2, SGPP1, VPS39, ASH1L, IFITM2, NDUFA5, MRPL15, MRPS5, RABGGTB, RBX1, RANGAP1, ICMT, TERF1, COG2,
RRP15, MRPS23, DNAJC11, SUPV3L1, PRR7, ATXN7L3, EPN3, GMPPB, EXOC8, MRPL34, PRPF40A, MRPL43, NKAPD1, PPP1R7, SHQ1, UBE2H, NLE1, METTL17, SAMD4A, UFM1, AKT2, GOSR2, DMAP1, MANF, TIMM23,
LENG8, RPP14, GSTT2B, SPTLC1, NOP53, TRNT1, DCTN3, CENPH, IPO11, AATF, STRN, PFDN1, LSM4, ATP5F1E, RANBP10, NDUFB8, DDX11, CCT8, TADA2A, BUB1, NT5C, COQ4, DCTN2, GNL3, DNAJC8,
ZNF284, CEBPB, POLR1H, KLHL12, PRPF39, NOM1, YAE1, TRIR, LRPPRC, PLEKHG3, SLC1A5, URM1, TRIAP1, COG8, TAMM41, PSTK, C9orf78, BRCA1, NOS1AP, SSH2, NCAPH2, H2AZ1, MAX, TPM4, HAUS8,
ADRM1, PFDN5, RNF20, TRIP12, DPPA5, ATP5F1B, ITPK1, TOMM20, SRP68, DRG1, KIAA1143, STRIP1, ABT1, SDC1, RBM48, TTK, DIDO1, TUBGCP4, HNRNPL, LTV1, PIGW, RPS7, PPIA, DDRGK1, MAP2K7,
STX18, RBM38, MAGOH, COX5A, WWTR1, MRPL35, NOP16, H1-4, NDE1, TAF8, TFB2M, ARID2, TIMM44, CWF19L2, HECTD1, PRKACA, HSPE1-MOB4, RBM4, NFKBIE, NBPF11, HARS2, MED17, EIF4B, SYVN1, GEMIN4,
DPY19L2, ACTR1A, IFT70A, AP2M1, RPP30, KRTAP4-7, ESPN, MYADM, FBLIM1, CHMP3, SLC71A1, UQCC2, KDM2A, ATF7IP, PRMT1, COX15, GTF2H4, WDR48, CASC3, PLK4, EAF1, CHORDC1, DNAJA3, LRRC37A3, TPBGL,
SPDL1, ZBTB17, H2BC6, WTAP, PRELID3B, LRRC37B, URB2, AHCY, MCM6, H2BC4, FAM133B, NDUFS1, PNISR, RAC1, MRPL36, ITIH4, NOL7, EXOSC7, GNB1L, POGZ, WDR54, TMEM127, DHRS4, ZNHIT6, RRAGC,
TOR2A, NELFE, MAEA, CYP4F2, ST20, KLC2, RABIF, UBA3, RREB1, TTC4, FAM229A, UBE2G2, CLSPN, REV1, ZNF207, RELA, PSMG2, DPPA2, ZFAND5, SSBP3, CTR9, BCLAF1, ISG20L2, ORC1, SF3B6,
EIF3H, PPP2R3C, SGO1, COX6C, H2AC20, CENPT, DNAAF10, PDE4DIP, RHOQ, PYURF, PRP4K, ZNF638, SMG8, LCE1C, TAF6L, SRRM2, NR0B2, COX17, CAPS, PREB, PRAMEF17, ILK, CDCA5, NDUFA2, LST1,
GCN1, COX5B, VPS16, FEN1, SDHC, TRMT61B, ATP6V1D, MCM3, TSEN54, CNOT9, RSRC2, APC, EIF4A1, CHMP1A, AP3B1, EXOC2, RNF4, CSNK1A1, PTPA, COA7, RNF14, SETD2, RAC3, PALM, NDUFA6,
CEBPZ, MED28, VPS35, SOD2, OR7A10, HNRNPA0, EIF4G2, DDX5, PARD3, CDH26, ALYREF, SARNP, TCERG1, BTF3L4, MRPS10, GTF2H1, COX10, ADSS2, PWP1, DDX21, SNRNP40, TGFBRAP1, SRPRA, EP300, PSMD8,
ZNF382, RPE, DERL1, H2AC4, INTS8, ARHGEF7, ZNF254, TPP2, RRP7A, MED18, PPIH, FARSA, KAT5, COX11, GAK, PSD4, POP1, ZNF468, LAMTOR3, NSD1, PRUNE1
